C1ORF162
Homo sapiens, Enrichr library LINCS L1000 CRISPR KO Consensus Sigs

Set type: genes differentially expressed after knockdown, knockout, mutation or overexpression of the named gene
Resource: https://maayanlab.cloud/sigcom-lincs/#/Download

Up-regulated or higher (240):
TSPYL5, DPYSL3, CCNG1, ADH1B, DPYSL2, TFDP1, GTSE1, CDC20, SPRED2, ATP1A2, ECHDC2, TNNC2, GOLGA8A, MBOAT7, SEMA3C, PADI2, KANK2, SCG2, TNNI2, PXDN, UBE2S, SCD5, CALHM2, PTP4A3, STUB1,
SETBP1, CFI, EHBP1L1, ANXA6, NOVA1, PKIA, SLC75A1, LY6E, TPM3, PCLAF, SRC, CD200, ALDOA, KIF14, TLE4, RASSF2, CCND1, SUB1, EEF1A2, PTPRN2, HEY1, DLC1, GREB1, CA3, FBXO5,
MGLL, MYL2, LIG1, PCSK1, RBM38, ADGRE1, ACTA1, SPRY4, SRPX, SOX17, ALDH1A2, SNCA, TYRP1, GPC3, DBN1, DNAJA3, SLC2A4RG, PDZRN3, SMPX, MSL1, PROM1, MEIS2, ESR1, IDH2, FGFR1,
PAFAH1B1, LOXL1, CST3, DHRS2, P4HB, HLF, MYL6B, TNNT1, PNMA2, FXYD6, ADGRL2, CDH2, COL6A2, RYR1, U2AF1, SLC35E2B, SLIT2, RGS5, HELLS, PRR7, MN1, CA2, LAMA2, CTBP1, PLAT,
REEP1, ACTB, CXCL14, MYLK, CILP, PDIA3, MYBPC1, SHCBP1, NPTX2, ISL1, VPS28, PBX1, MCM2, EFNB3, FLNC, FZD6, ATP2A2, LRRC17, ZNF512B, KLHL41, CXCL12, RNPS1, PTX3, PLAGL1, LMNB1,
SPRY2, HBB, ITIH5, FHL1, COL4A6, CKM, PDLIM2, DES, FABP4, MPRIP, ACTN2, ACADVL, TMED9, DUT, MB, ASF1B, RAD23B, C7, MDFIC, PCSK1N, TNNC1, RUFY3, ASCL1, ZNF160, USP13,
HMGN1, ASAP1, OXTR, SEC61A1, CD302, EDN3, MPO, EMX2, FGF13, SEMA4C, XPO7, TTN, MYBPC2, MYL1, PDGFD, PRMT1, TACC1, ARMCX2, MYH2, LDB3, TPBG, AMPD1, GNAS, SRSF5, PLXNA2,
LMO2, MYOZ2, BST2, PYGM, MYOZ1, MLXIP, SFRP1, MSX1, MAB21L1, FOXM1, SLC25A37, PRDX2, TYMS, PDLIM3, TCTA, CPVL, SNX7, TRIM28, TFPI, AURKB, IGF1, OGN, BEX1, ZNF217, SOX11,
TBC1D9B, ARMCX1, LGALS3BP, ANPEP, GYS1, FSTL1, LAMC1, NID1, HERPUD1, CD320, TNNI1, OPHN1, OLFML3, SPRY1, CSRP3, PRKAR2A, LAMP5, DPYD, NRP1, SPARC, UBE2E1, PAX6, FNBP1, SEZ6L2, RTN2,
CADPS2, COL4A5, CDK2AP1, RBP1, ZFHX4, PTGIS, DLST, LDB2, PEG3, PLN, FABP7, NES, HYOU1, NFASC, DLK1

Down-regulated or lower (241):
BLNK, SYNGR3, PFKP, PARP12, GPR137B, TSPAN8, ISG20, ELMO1, CXCL13, CLDN1, FTH1, SLPI, TM4SF1, SLC3A2, CST4, CDK14, HSPA6, ADM, RALA, MICB, DAD1, PIK3CA, DNAJB2, JUNB, SLC1A1,
PIK3IP1, TUBB2A, PIR, CSTA, IL1RN, COCH, AHNAK2, CD37, COA3, ABCG1, VSIG4, FZD5, CRIPT, DSP, NELL2, SLC2A1, FCGR2B, SFN, CXCL8, MT1X, CIAO3, CDK7, KLRK1, FOXO1, PDCD4,
EVI2A, SNX13, MAOA, NTRK2, BTG1, ITCH, GPNMB, HSPA1A, TUFT1, RGCC, INHBA, MYO1B, SERPINB2, RELB, CALB1, GADD45A, NR4A2, ANXA1, CD52, MMP1, ALOX5AP, GABARAPL1, ETNPPL, RIT1, KRT17,
TFDP2, SOX9, LAMC2, PERP, ABLIM1, NFE2L3, RAB9A, TPD52L1, CD3D, XCL1, ARL4A, BGN, GCLC, PFDN2, YBX3, GRB7, EFNA1, RNF5, EZR, POSTN, TPST2, GPX2, TPSB2, CA12, TPD52,
TIMM22, TIPARP, CD55, UCHL1, SAV1, ALDH5A1, S100A10, LBH, PLA2G4A, HK2, CES1, ATP6V1F, TACSTD2, MMP12, SMAD3, ATP6V1E1, CCL18, MYO5A, CST7, TDP2, DOCK4, TMEM45A, UFC1, MYO6, S100A8,
VSNL1, MMP9, PSMF1, CYP1B1, BIK, KYNU, RBM34, BPHL, PLA2G7, ERCC5, GZMH, MAFB, ACSM3, SLC31A2, AKAP9, GBP2, KRT6B, OFD1, UAP1, SRD5A1, SIK1, C1QB, CD69, BIRC3, GZMA,
ADO, S100A9, DUSP10, COXFA4L2, CXCL9, CLEC2B, AGO3, UBE2L6, KRT15, SLC39A8, S100A2, ALDH1A1, SAT1, GPRC5A, AQP3, NUDT4, FGG, UPF3B, PLAAT4, TRIM29, CCL20, CRISP3, KRT14, ADIRF, NVL,
CDKN1A, HSPA2, VNN1, CST1, TCIM, CRYAB, MMP10, INPP4B, NUPR1, HSD11B1, GLRX, SERPINI1, CD9, KLRC3, CCL2, CHIC2, GZMK, BTK, ACOT7, ATF3, PKP1, CNOT4, CEACAM6, FGB, KRT16,
MAF, DNAJB1, PARP8, CXCL10, IRS2, CTSL, MAGEA3, CLDN7, PRAME, SPP1, SSBP2, CCL4, IL7R, GNLY, BASP1, TPSAB1, NEU1, IL2RG, CCL5, MAGEA6, CSRP2, TSPAN1, NDRG1, TDO2, KRT6A,
APOC1, VAMP8, PLAAT3, AUTS2, LGALS4, ODC1, BPGM, ZNF395, GLA, MKLN1, ACOT13, CSGALNACT1, GLUL, PRSS23, IFIH1, TNFSF10
